Organism: Homo sapiens
Source: Enrichr library HDSigDB Human 2021
Set type: gene signatures collected for Huntington's disease research
Resource: https://www.hdinhd.org/

Genes (755):
RLIM, MAL2, MTMR1, PCDH7, MCF2L, SYP, PER3, MIR124-3, PLPP2, XKRX, CACNA1G, ABCA3, ADGRL4, GLUD2, ALPK3, EMX2OS, PCDHGA6, CHIC1, MYBL2, SEC31B, FXYD1, HOXA2, STAG2, NRBF2, ZFR2,
PHF8, NEFM, PCDHGB2, DENND10P1, PCDHGA1, DENND10, RTL4, H4C12, PGRMC1, KLHL13, RALGDS, VWA5B1, FNDC1, MSX2, SMAD2, DBP, ZNF287, DNALI1, CLEC14A, SHROOM4, LIG4, GAB3, HORMAD2, ZXDA, LEP,
IRAK3, ANKRD11, FAM171A1, TLX3, PCDHGA4, THBD, CIART, TBX5, FXYD7, H3C15, CMPK1, TACSTD2, OCRL, DSC3, SLC5A7, JPH4, NPM2, MAGEE2, PIGA, PIN4, RIN3, F8A1, ESPN, IKZF3, HOXC4,
FGD1, GRIK2, H4C6, FOXF1, RPAIN, ITPRIPL2, ZBTB48, TAF4, CRYAB, TSPAN10, ARMCX5-GPRASP2, ACSF2, GATA3, TMEM164, ERCC6L, BIRC8, COG2, ECEL1, RTL8C, RHPN2P1, HLA-DRB3, PAX9, SQLE, TBX2, TIMM13,
MEX3D, CRABP1, CHAD, NLGN3, HLCS, LEFTY2, SHOX2, ZNF711, H4C3, SMC1B, PARD6G, ATP5MC2, TMEM229A, NHSL2, SLC44A2, EBF2, ELAVL4, SLC15A1, HAUS7, NSDHL, FUNDC2, NRIP3, TRIM67, PLCB2, SPAG6,
BTG4, RPGR, PRDM13, TSPYL5, PCDHA3, LPAR5, KCNJ9, YIPF6, HLA-DRB4, TNFAIP2, PRDM8, G6PD, KCNC3, ALPK1, FOXD3, PITX2, ADRA1A, BMP8B, CPEB1, UTY, H4C13, CYTH1, ZYG11A, VSX1, AMER3,
RYR1, PHAX, COX7B, HOXD10, MECP2, TBX15, PEBP4, HOTAIR, NR5A1, KIF21B, CMYA5, RPA2, MAP3K11, PGGHG, ELF4, IDS, ESX1, SLC6A1, SNTA1, ZIC4, TIMM8A, SHISA6, H4C14, GCNT2, FAM120C,
CACNA1F, ZBTB46, BRI3BP, REPS2, STMN4, POMGNT2, SP8, F8A3, ZIK1, RAP2C, TLX1, BNC1, ARHGAP45, SDHD, ZNF518B, CABCOCO1, IER3, GPRASP1, TNFSF11, CDKL2, SNAI1, TCEAL3, LMNB2, PDLIM2, SYT1,
AMOT, PFN3, KL, WNK4, CALB1, WDR44, PRAF2, SPEG, ARHGAP6, KCNC1, COCH, PPP1R13L, HCFC1, GRM5, MPPED1, BTBD19, ARHGAP8, TCF21, H4C16, PCDH8, PCDHGB8P, RPP25, AMMECR1, TNXA, SMIM10L2A,
DKC1, TNK1, HOXB1, HLA-DRB1, PRKCZ, KCNN3, EMD, TSPAN6, KIF5C, PPT2, CIT, IRX2, ARHGEF17, LINGO3, ACTRT3, DIAPH2, GATA4, PLEC, NRTN, FBXO21, POU4F1, SPOCK3, TAF9B, RPS6KA6, ATP6AP2,
WNT16, MOSPD2, GLUD1, IKBKG, HOXA5, MOS, TSPAN7, ZSCAN18, TBX4, RIBC2, GEMIN7, ZCRB1, EPHX3, TMEM45B, TRIM58, ARPC1B, WDR13, MTA2, PDE4C, SLC16A2, TFAP2A, ARAF, SARDH, SNX12, PCDHGA5,
HOXA4, SPTBN4, FGF5, TAF1L, BEX2, CETN2, PAQR9, DPYS, EFNB1, IL1RAPL2, NR5A2, ARMCX5, MBP, GFI1, CDH22, DCAF12L1, CFAP73, CEP104, RUNX3, NRBP2, CDKL5, RNPC3, TP73, DFFB, THBS1,
MLPH, POU3F3, GPKOW, AMN, TBX3, NHLH2, H3C2, MT1X, PPHLN1, INSRR, IGBP1C, ABHD12B, HOXD1, DIXDC1, KLF4, RIOX1, OSR2, HLA-DRB5, DNAI1, SKAP1, MAGED1, SIX3, BRCC3, MED12, MAP4K1,
H4C2, EOLA2, MSN, H4C5, PCDHGA2, NKX3-2, ESRP2, LMX1A, PCDHGA3, XK, FOXI3, SLCO4C1, NT5DC3, PCDHGB1, ELK1, FAM199X, CARMIL2, SMIM10, LRBA, TBR1, BCOR, MYO1F, POLDIP3, GOLGA7B, ARMCX2,
MYO1G, H2AC8, AK1, AP1S2, APBB2, VBP1, DCAF12L2, PRRG1, GUCY2D, FAM3A, PTPRS, PENK, LHX8, NUDT10, KRT77, DLX6-AS1, MPDU1, PIR, EMX2, HTATSF1, SH3KBP1, UBL4A, PAK3, FBXO41, ANKRD34B,
TCEAL5, NDUFA1, UXT, NRN1, ELAVL3, SORBS2, NEURL3, ZBTB33, IL4I1, LAMP2, SERHL, IGBP1, SPDYA, DCHS2, CMC4, TNXB, HTR2C, PHKA2, SNED1, AXIN1, XIAP, AARS2, RAVER1, C1QL4, ZMYM2,
RPS6KA3, SLC9A6, MYADML2, HOXB6, MIXL1, MGMT, NRK, TFE3, EIF1AX, FIBIN, H2BC18, EOLA1, SCGN, CPNE7, AIFM1, LAGE3, PPP2CB, H4C11, CCDC22, THOC2, NEXMIF, CASK, FAM24B, FOXD2, PANK4,
DUSP1, GLA, DUOX1, TAF1, MAGEE1, STEEP1, TLX2, AGAP2, ANTKMT, ARMCX3, MGA, TSC22D3, NKX2-4, LANCL3, SCUBE1, APBB1IP, CES4A, AFF3, HDAC8, MIR196A1, APOO, TBCD, PAX1, LRRC10B, PITX1,
PDK3, GNL3L, GPR50, CD6, RPL36A, DBX1, ARHGAP23, TTBK1, KLHL34, BMP8A, TRPC5, LOXL2, AGPAT3, PCDH19, TMEM255A, IRX4, B3GNT9, SIX6, CHRDL1, ENOX2, DRD5, TAS1R1, FAM24A, SLC15A3, F8,
PRPS1, KCNQ2, PABIR3, EML3, SHE, SSTR1, NKX2-6, EIF1AY, WNT8B, PCDHA1, AGBL4, ECE2, SLC6A8, TBC1D25, TCEAL7, ALG13, ZNF274, FHL2, HOXA3, SYMPK, KCNK9, GPR37, HSPB2, CHP2, H4C1,
FBXL14, MAGIX, MBNL3, KLF2, NUDT11, GPRASP2, NKX6-2, NTRK1, DERL3, MIR34B, RHOB, H2AC4, SPEF1, ISOC2, TJP1, TBC1D8B, TIMM8B, HOXB4, NKX2-5, ATG16L2, CILP2, FAM114A1, GRIN2C, PAX3, REC8,
TMSB4X, ELOVL2, H4C4, USP9X, HNRNPH2, RASGRF2, PCDHA2, HK2, SSTR4, EBF1, MMGT1, NKAPL, ARX, RHPN2, HOXD11, HHIP, PNMA8B, PCDH17, CPEB4, SMARCA1, CLDN15, FGF13, FOXE1, ATG4A, GABRD,
PRDM14, GRIK5, FLNA, LDOC1, ATP2A3, FABP5, NR2F2, PDZD8, MEOX2, KCTD11, CCDC102A, MID1IP1, CASZ1, SMIM10L2B, RNF112, HOXB3, DIO3, FOXA3, SOWAHD, CXCL12, COL2A1, PABIR2, HOXB9, CSGALNACT1, ANTXR2,
H2BC5, CD99L2, HSPD1, SIM1, GRIN1, KCNC4, RAB4B, ZXDB, SHC4, SUMO3, EFCAB3, C1GALT1C1, DDR1, DMD, ABCA17P, HDAC6, LHX1, PABPC5, MAFF, LYSMD1, MT2A, RBM3, PGK1, BARHL1, ARFGAP3,
ACAP1, HOXC5, TFAP2B, COX6B2, DLEU7, OR8G1, CITED1, LPIN1, DPYSL5, H3C13, AMER1, H4C9, TBX18, FHL1, CACNG8, TSSK6, KLHL15, ZC3H12D, MRTFB, ZNF449, NAP1L2, AFF2, H3C14, CMTM2, TAL1,
MARCKS, GABRQ, INA, MGAT3, FOXE3, DOCK11, RTL5, NELFCD, NRIP2, MTMR11, MTCP1, ACOT9, NIBAN1, TSPAN14, CHST7, GLI3, MAP7D2, SLC25A5, EPHA6, NSD1, FANCB, PLD3, TPM1, HPRT1, PRDX4,
IRS2, RGS14, CNRIP1, DUOX2, CLCN4, NBEAL2, H4C15, MSC, AJAP1, ZMYM3, MACROD2, NHSL3, PRRT1, MIR1247, POLA1, GDF7, F8A2, AIRE, TAB3, HOXC9, IRX1, MIR193A, KLF14, AVPR1A, HOXC6,
WNT5A, DHX40, RADX, OTUD5, BEX1, ONECUT1, FBXL21P, TMEM200C, FZD5, RTL8B, HAND2, DLL1, ZNF280C, ASAH1, RBBP7, ITGB4, SYTL1, PRDM2, NAV1, RGN, MIR34C, ANK2, EIF2AK4, RTL8A, MAP10,
RNF32, LHX6, MSL3, ZNF385A, SNX21, TRH, FABP5P3, SHROOM2, ATP4A, RPS6KL1, MPL, PBX4, HSPE1, HEATR4, POU3F1, USP27X, PLCXD3, ELMOD1, DCDC2, NUP88, MIR574, SERHL2, HOXA6, TCEAL1, NEUROG1,
IL13RA1, FAM219A, SLC12A5, ZNF205, NFIX, H4C8, PTGER4, LHX9, USP42, PSMD10, NGF, DLG3, ECHDC3, PIK3R5, FTL, H2BC11, MTA3, BASP1, UBE2A, TP53I13, SCNM1, FOXF2, CFAP44, KCNE5, DEF6,
CKB, HNF1B, TTC22, ZC4H2, TRIM59

Gene list: Locuses With Increased DNA Methylation In Limbic Lobe Region Of AD Vs Control GSE72778
Study: GSE72778
